Organism: Homo sapiens
Source: Enrichr library RNAseq Automatic GEO Signatures Human
Set type: genes differentially expressed between conditions of a GEO RNA-seq study

Up-regulated or higher (250):
ADAM12, ADAMTS10, ADAMTS15, ADAMTS2, ADAMTS4, ADAMTSL2, ADAR, AMIGO2, AMTN, APLNR, APOL6, ARHGEF40, ARL15, ARSI, ATOSB, ATP10A, AZIN2, B4GALT1, BARX1, BGN, BMP1, BMP2, BMPR1B, BMPR2, BPGM,
CACNA1C, CALD1, CAMK2A, CCDC3, CCDC92, CDH11, CMTM3, CMTM4, COL10A1, COL11A1, COL12A1, COL16A1, COL1A1, COL1A2, COL22A1, COL24A1, COL27A1, COL3A1, COL5A1, COL5A2, COL5A3, COL7A1, COL8A1, COMP, CRLF1,
CTSV, CXCL14, CXCR1, CYP27C1, DACT1, DCBLD1, DCLK3, DDX60, DIRAS1, DKK3, DNAH17, DNAJB5, DNM1, DPT, DRAXIN, DYNLT3, EDIL3, EDN1, EIF2AK2, ENG, EPSTI1, EXT2, FAP, FBLIM1, FBXL21P,
FERMT1, FGF1, FIBCD1, FLRT2, FMOD, FN1, FNDC3B, FSTL3, FUT8, GADD45B, GALNT10, GALNT2, GDNF, GLI2, GPAM, GPC2, GPR161, HAS2, HECTD2, HERC6, HEYL, HS3ST3A1, HSPA12A, HTRA3, IFI44,
IFIH1, IFNK, IFNWP19, IGFBP7, IL11, IL15, INHBA, ITGAV, ITGB1, ITGB1P1, ITGB6, JAG1, JPT1, KANK4, KDM6B, KIAA1549L, KLF9, KLHDC8A, LAMA3, LAMB3, LAMC2, LDLRAD4, LIMD2, LIMK1, LMCD1,
LMO4, LOXL3, LRRC15, LRRC4, LTBP2, LTBP3, LUM, MAGED1, MAMDC2, MARCKSL1, MEIS3, MEX3A, MFAP2, MFAP4, MICAL2, MLXIP, MMP13, MRC2, MYO10, MYOM3, NFATC1, NKD1, NLRC3, NOTUM, NREP,
NTM, OAS1, OAS2, OCIAD2, PALLD, PARP12, PARP14, PARP9, PARVB, PCOLCE, PDE7A, PDLIM7, PDPN, PGBD5, PHLDB1, PIK3CD, PKNOX2, PLAU, PLEK2, PLOD2, PLSCR1, PMEPA1, PNMA1, POMT2, POSTN,
POU4F2, PRICKLE1, PRKCA, PRR5L, PRRX2, PTGFRN, PTK2, PTK7, PTPRK, PTPRN, RASD2, RHOBTB1, RNF152, RUNX1, RUNX2, SALL4, SCN3B, SEC14L2, SEMA3C, SERPINE1, SESN3, SETBP1, SH2D2A, SH3RF1, SHISAL1,
SIX3, SKIL, SLC20A1, SLC38A5, SLC4A3, SLC9B2, SMAD6, SMAD7, SNAI1, SORL1, SOX11, SPARC, SPECC1, SPHK1, SPOCK1, SRPX2, SSC5D, STAT1, STAT2, STK38L, SULF1, SULF2, SYNDIG1, TAGLN, TBX3,
TES, TGFBI, TIMP3, TMEM132A, TMEM59L, TNFRSF21, TNS3, TPM1, TPST1, TRIM22, TRIO, TRO, TSHZ3, TSPAN2, UCN2, USP18, USP43, VCAN, WNT5A, WNT5B, WNT7A, WNT9A, XAF1, ZNF532, ZNF664

Down-regulated or lower (250):
ABCA6 ABCA9 ABCB11 ABCB5 ABHD17C ABI3BP ABLIM1 AC025335.1 ACER1 ACP3 ADAM33 ADAM8 ADAMTS1 AGFG2 ALOX12 ALOX15B ALOXE3 AOX1 AQP9 ARHGAP27 ARHGAP40 ARHGAP6 ARSF ASCL2 ASGR2
ASPG ATF3 ATP13A5 ATP2C2 ATP6V0A1 BCL6B BDH1 BDKRB2 BLMH BLVRB BNIPL BSPRY C1orf115 C1QA C1QB CABLES1 CAMSAP3 CAVIN2 CBLC CCL8 CD1D CD34 CD68 CEBPA CEBPD
CGN CHI3L1 CHI3L2 CHP2 CLDN11 CLDN5 CLEC4G CLIC3 CMA1 CP CPM CRABP2 CSF1 CSTB CTNNBIP1 CTSD CTSK CYB5R2 CYBRD1 CYP24A1 CYP4F2 CYRIA DAPK1 DCLK1 DDIT4L
DEPP1 DGAT2 DHRS13 DIPK2B DKK1 DLK2 DLL1 DLX3 DPP4 DRC1 DRC11 EEF1G EGR3 ELOVL1 ELOVL4 ELOVL7 EMCN ENPP2 EPAS1 EPB41L1 EPHA1 EPHX3 EPN3 EZR F13A1
FADS6 FAM110B FAM153B FAM156A FAT4 FATE1 FBLN5 FCHO1 FGFR3 FKBPL FOXRED2 FRAS1 G0S2 GAN GATA3 GCHFR GJB4 GLDN GLRX GLTP GLUL GPD2 GPIHBP1 GPT GRAMD2B
GREM2 HBEGF HDAC5 HGF HK2 HK3 HLF HS3ST6 IL1R1 IL20RA IL34 INHBB ITGA9 ITGAX JAG2 JMJD7-PLA2G4B LAMB4 LCE1B LCE2D LIPN LMO2 LOXL4 LPAR1 LPL LRG1
LRRN4CL LY6G6C LYVE1 MANSC1 MCTP2 MECOM MINDY1 MKNK2 MME MREG MYB MYO18A MYO5B MYO5C NOL3 NOP53 NPR1 OSER1 P2RX4 PDGFRL PECAM1 PGAP2 PGF PHYHIP PKP2
PLA2G4B PLEKHG1 PLIN2 PNCK PNPLA1 PPFIA3 PPFIBP2 PPL PPP2R5A PRUNE2 PTGIS PXMP4 QPCT RAPGEF5 RAPGEFL1 RASA4CP RDH12 RGS5 RND3 RNF208 RP11-443P15.2 RPS6KA2 RSPO3 RUNDC3A SCEL
SCNN1B SDCBP SDR16C5 SEMA6A SEPTIN5 SERPINA12 SERPINB12 SERPINI1 SFRP2 SH3BP5 SHROOM3 SLC1A6 SLC25A23 SLC30A1 SLC35F3 SLC39A2 SLC43A3 SLC52A3 SLC67A1 SNX21 SOD2 SP6 SPARCL1 SPRY1 STK32B
SV2B TEX264 TGFBR2 TGFBR3 THEM6 THSD4 TMEM184A TMEM40 TMEM45B TMEM91 TMT1A TP73 TREX2 TRIM10 TRIM15 TRIM7 TTC28 TTC39B TWIST1 VSIG10L VSIR WSCD1 XPNPEP2 ZBTB7C ZNF395

Set: Dissociating Inflammation Case Interleukin-17A GSE122305 2
Study: GSE122305
